# CA-63-LW25_1uM

Organism: Homo sapiens
Source: Harmonizome dataset NIBR DRUG-seq U2OS MoA Box Gene Expression Profiles
Set type: drug perturbation
Association: gene-drug perturbation associations by differential expression of gene following drug perturbation
Measurement: gene expression by RNA-seq

Dose=1uM, 4-(3-Fluoro-4-methoxyphenyl)-5,16-diazatetracyclo[8.6.0.02,7.011,15]hexadeca-1(10),2,4,6,8,11(15)-hexaen-12-one, TNF-alpha Release Inhibitors;MAPKAP-K2 (MK2) Inhibitors targeting MAPKAPK2 (Novartis, 25066619)

Increased expression (11):
- APRT (adenine phosphoribosyltransferase)
- SSR4 (signal sequence receptor subunit 4)
- LSM7 (LSM7 homolog, U6 small nuclear RNA and mRNA degradation associated)
- UBE2C (ubiquitin conjugating enzyme E2 C)
- ELOB (elongin B)
- PHPT1 (phosphohistidine phosphatase 1)
- POLR2L (RNA polymerase II, I and III subunit L)
- FAU (FAU ubiquitin like and ribosomal protein S30 fusion)
- CDC20 (cell division cycle 20)
- CST3 (cystatin C)
- PRAF2 (PRA1 domain family member 2)

Decreased expression (22):
THY1 GSN DAND5 KRT10 MBOAT2 FBXO9 S100A2 CLTB CISD1 CDC42BPB BZW1 STN1 RPS19BP1 PPP1R14B NPIPB5 HIKESHI CCSER2 C5orf46 MAPK14 DENR RAB7B SLC66A2

Link: https://pubchem.ncbi.nlm.nih.gov/compound/25066619
